Gene list: Sulfabenzamide
Species: Homo sapiens
Database: Enrichr library LINCS L1000 Chem Pert Consensus Sigs
Set type: genes differentially expressed after treatment with a drug or compound
Resource: https://maayanlab.cloud/sigcom-lincs/#/Download

Up-regulated or higher (244):
DLK1 IFIT1 FOLR1 SLC1A3 HOXB7 MACF1 ASB13 ALG8 NFKB1 TMEM158 OXA1L HLF DDAH1 RCAN2 CPM SCGB2A1 TNC LAPTM4B LMNB1 HOOK1 DKK1 BSPRY ABHD17B UGT2A3 PRPF4
SLC3A1 PROM1 NECTIN3 NCAPD2 CCL8 CD93 AKR1C2 SCGB1D2 ZIC1 TRIP13 TFPI CEACAM8 ADGRF5 NEFH CA12 AKR1C3 HMG20B ALDH3A2 TUBB4B ALOX5AP MRPS2 CXCL10 SMAD1 LTF CEP70
TLR3 TRIM44 HNRNPL PRC1 LMNB2 CA2 MYB CASP10 RTN3 RGS5 MPZL2 ENPEP TNFSF10 TBC1D16 CHD7 SNX10 PIGR CAPN7 TMEM185B SORBS2 GRIA2 TSEN2 HSPB8 TTF1 AUTS2
EGR1 SYNJ2 KIF5B NINJ1 LSM12 SCGB2A2 FEN1 FHL2 PDZK1IP1 UQCRC1 PKM PAK1 PLPP3 MAOB SFN SLC47A1 NFIC AKR1B1 GATM KCNJ2 CGA ADGRL2 FOXM1 DEPTOR GPI
KRT18 KANK1 TOMM34 ABCB6 IFIT3 DPP4 ASRGL1 PFN2 AGAP1 CKB NMU TPX2 MMP9 DHRS3 CP CES3 PLK2 ANP32E GRWD1 CCL20 TOPBP1 NR2F1 TATDN2 OSMR UGT2B28
AMOTL2 NBPF10 CDCP1 FLT1 SPTBN1 TACSTD2 PLAAT4 IPO13 GNA11 SLC6A8 ABCA1 SH3BP4 LGR5 BPI CXCL11 HNMT PLK1 HLA-DQA1 USP34 SUPV3L1 PAAF1 CYC1 SMAGP AKR1C1 TROAP
COL4A5 ANK3 SCD5 NSD2 CLDN10 KDM5D CDA ICAM1 RNASE3 RBM15B CEMIP2 MEIS2 POLE3 RBBP8 KYNU CFB CSRP2 LPAR6 C3 AGT SERPINA1 SLC39A8 GLE1 ODAM UBAC1
ATG7 A2M SLC5A6 MECOM ZNF22 SLCO2A1 KAT6B TXN HOXB6 WFDC2 SET PODXL SLC6A12 NRIP3 IMPA2 NUP133 NACC2 TOR1A AFP CCND1 RNF19B FNBP1 SALL1 MET IDO1
MPP1 MED24 ZBTB18 MTRR CA9 SLPI ABHD6 CD200 POLR2I CDH18 ERBB2 NQO2 SHANK2 CCDC86 KIF20A CRYBG1 CDCA3 PLPP2 PDZK1 TKT KIF3B TRIP6 COBLL1 LAMP3 CHST2
MGAM ANKRD11 CD177 GRB14 DCAF10 CCNB2 PPIG NETO2 CCNA2 PRSS21 TJP1 SPRY2 OLFM4 YWHAH LIMCH1 NOL3 MAGEA3 CCL2 PDE4A

Down-regulated or lower (246):
ABAT, ACAT2, ACBD3, ACOT7, ADD3, ADGRG2, ADGRG6, AEBP1, ALCAM, ALDH1A3, ALG13, ANXA10, ANXA5, APOD, ARFGAP3, ARG2, ARHGEF2, ASCL1, ASPN, ATF3, ATF4, BACE2, BCHE, BGN, BID,
BNIP3L, CALHM2, CALU, CARHSP1, CCK, CD36, CD52, CD55, CDC25B, CDH1, CDH11, CDIPT, CDK5R1, CDKN1A, CEMIP, CHAC1, CHIC2, COL10A1, COL11A1, COL14A1, COL5A2, COMP, CORO1A, CRCT1, CREB3L2,
CRELD2, CRIP1, CRIP2, CRP, CSTA, CTH, CTNND1, CTSK, CUX2, CXCL12, CYP1B1, DCN, DDIT4, DECR1, DGKA, DIO1, DNAJA3, DNAJB9, DNAJC12, DPYSL2, DPYSL3, DSE, DSTN, ECM1, EMILIN1,
EMP1, EPYC, ERBIN, FABP4, FADS1, FADS2, FAM174B, FERMT1, FEZ1, FHL1, FKBP10, FKBP11, FMOD, G3BP1, GABARAPL2, GALNT3, GAS1, GHR, GJA1, GLI2, HDAC1, HECA, HEPH, HERPUD1, HIPK1,
HMOX1, HOMER1, HSBP1, HSP90B1, HSPA6, HSPH1, ID4, IFI16, IFI6, IFT25, IFT27, IGFBP4, IL10RA, IL11RA, IL1A, INHBA, INHBE, INSIG1, ISG20, ISLR, ITGB7, ITM2C, JAG1, JAM2, KCTD12,
KDELR3, KLF10, KRT81, LBH, LCK, LEPR, LGALS4, LRRC17, LXN, LY96, LYZ, MAGED1, MAP1LC3B, MCL1, METRN, METTL9, MFAP4, MFGE8, MIA, MICU2, MMP11, MMP19, MN1, MSMO1, MT1M,
MUC5AC, MUC5B, MYBPC1, MYH10, NFATC3, NPIPB3, NTRK2, ODC1, OLFML3, PACSIN2, PAN2, PANK2, PAPSS2, PCMTD2, PCNA, PDCD4, PDGFRA, PDGFRL, PDIA4, PDIA6, PDLIM2, PELI1, PF4, PHTF2, PIK3IP1,
PIM1, PKP1, POR, PPBP, PPIP5K2, PPP1R2, PRDX4, PRELP, PRSS3, PSMG1, PTGIS, PTGS2, PTPN13, PXDC1, PYCARD, RAB11FIP1, RAMP1, RAP1B, RAP1GAP, RAP2A, RBP1, RGS10, RGS4, RNF167, S100P,
SDF2L1, SEC24D, SERINC5, SFRP1, SFRP4, SIRPA, SKAP2, SLC1A1, SLC2A10, SLC30A1, SLC39A14, SMC1A, SNAI2, SNAP23, SNRPB2, SPARC, SPON2, SPRR3, SRGN, STX16, STX7, TBPL1, TERF2IP, TGFBI, THBS1,
THBS2, THBS3, TMEM230, TMEM59, TMSB15A, TMX4, TNNI2, TNXB, TOB1, TRAPPC2, TSC22D3, TSPAN13, TXNIP, UBE2A, VAPB, VOPP1, WIPI1, XPNPEP1, ZBTB1, ZFAND6, ZMYM2
